Gene set: CPC006 SW620 6H-BRD-K86574132-48.0
Species: Homo sapiens
Database: Enrichr library LINCS L1000 Chem Pert
Set type: genes differentially expressed after treatment with a drug or compound
Resource: https://clue.io/

Up-regulated or higher (97):
- ACSBG1 (acyl-CoA synthetase bubblegum family member 1)
- ADAM11 (ADAM metallopeptidase domain 11)
- ADCYAP1 (adenylate cyclase activating polypeptide 1)
- ADH5 (alcohol dehydrogenase 5 (class III), chi polypeptide)
- AK2 (adenylate kinase 2)
- AMACR (alpha-methylacyl-CoA racemase)
- ANKRA2 (ankyrin repeat family A member 2)
- AP1M2 (adaptor related protein complex 1 subunit mu 2)
- AP2S1 (adaptor related protein complex 2 subunit sigma 1)
- APMAP (adipocyte plasma membrane associated protein)
- APOC4 (apolipoprotein C4)
- ARHGAP28 (Rho GTPase activating protein 28)
- ASAP2 (ArfGAP with SH3 domain, ankyrin repeat and PH domain 2)
- ASAP3 (ArfGAP with SH3 domain, ankyrin repeat and PH domain 3)
- ASRGL1 (asparaginase and isoaspartyl peptidase 1)
- ASXL2 (ASXL transcriptional regulator 2)
- ATP2C1 (ATPase secretory pathway Ca2+ transporting 1)
- ATP6V0C (ATPase H+ transporting V0 subunit c)
- ATXN2L (ataxin 2 like)
- AVPR1A (arginine vasopressin receptor 1A)
- BAHCC1 (BAH domain and coiled-coil containing 1)
- BAP1 (BRCA1 associated deubiquitinase 1)
- BBS4 (Bardet-Biedl syndrome 4)
- BEGAIN (brain enriched guanylate kinase associated)
- BHLHE40 (basic helix-loop-helix family member e40)
- BNC2 (basonuclin zinc finger protein 2)
- BPESC1 (blepharophimosis, epicanthus inversus and ptosis candidate 1)
- BRCA2 (BRCA2 DNA repair associated)
- BRF2 (BRF2 general transcription factor IIIB subunit)
- C11orf71 (chromosome 11 open reading frame 71)
- C1QA (complement C1q A chain)
- C1QB (complement C1q B chain)
- CAPN6 (calpain 6)
- CARMIL1 (capping protein regulator and myosin 1 linker 1)
- CASQ1 (calsequestrin 1)
- CCL17 (C-C motif chemokine ligand 17)
- CCL19 (C-C motif chemokine ligand 19)
- CCL25 (C-C motif chemokine ligand 25)
- CCR9 (C-C motif chemokine receptor 9)
- CDC14B (cell division cycle 14B)
- CDC40 (cell division cycle 40)
- CDH3 (cadherin 3)
- CEBPD (CCAAT enhancer binding protein delta)
- CENPS (centromere protein S)
- CFH (complement factor H)
- CLN8 (CLN8 transmembrane ER and ERGIC protein)
- COX5A (cytochrome c oxidase subunit 5A)
- CPNE6 (copine 6)
- CRTC3 (CREB regulated transcription coactivator 3)
- CRY2 (cryptochrome circadian regulator 2)
- CTBP2 (C-terminal binding protein 2)
- CTRB2 (chymotrypsinogen B2)
- CYLD (CYLD lysine 63 deubiquitinase)
- DCAF6 (DDB1 and CUL4 associated factor 6)
- DDIT4 (DNA damage inducible transcript 4)
- DNASE1L1 (deoxyribonuclease 1 like 1)
- DPM2 (dolichyl-phosphate mannosyltransferase subunit 2, regulatory)
- DUSP5 (dual specificity phosphatase 5)
- EBAG9 (estrogen receptor binding site associated antigen 9)
- EDA (ectodysplasin A)
- EIF6 (eukaryotic translation initiation factor 6)
- EPHA3 (EPH receptor A3)
- EZH2 (enhancer of zeste 2 polycomb repressive complex 2 subunit)
- FAM149B1 (family with sequence similarity 149 member B1)
- FERRY3 (FERRY endosomal RAB5 effector complex subunit 3)
- FGA (fibrinogen alpha chain)
- FGF5 (fibroblast growth factor 5)
- FOXM1 (forkhead box M1)
- GABRB3 (gamma-aminobutyric acid type A receptor subunit beta3)
- GAS2 (growth arrest specific 2)
- GPX2 (glutathione peroxidase 2)
- GYPA (glycophorin A (MNS blood group))
- HBB (hemoglobin subunit beta)
- HCFC2 (host cell factor C2)
- HEMK1 (HemK methyltransferase 1, mitochondrial release factors N(5)-glutamine)
- HNF4G (hepatocyte nuclear factor 4 gamma)
- HOMER2 (homer scaffold protein 2)
- HSD17B11 (hydroxysteroid 17-beta dehydrogenase 11)
- IL22RA1 (interleukin 22 receptor subunit alpha 1)
- INTS3 (integrator complex subunit 3)
- ITFG1 (integrin alpha FG-GAP repeat containing 1)
- JPT2 (Jupiter microtubule associated homolog 2)
- LAP3 (leucine aminopeptidase 3)
- MIR9-1HG (MIR9-1 host gene)
- MVB12B (multivesicular body subunit 12B)
- POP4 (POP4 ribonuclease P/MRP subunit)
- PPCDC (phosphopantothenoylcysteine decarboxylase)
- PTK2B (protein tyrosine kinase 2 beta)
- RAD50 (RAD50 double strand break repair protein)
- RBMX (RNA binding motif protein X-linked)
- SH3BP5 (SH3 domain binding protein 5)
- SMC1A (structural maintenance of chromosomes 1A)
- STX1A (syntaxin 1A)
- SZRD1 (SUZ RNA binding domain containing 1)
- TAF1A (TATA-box binding protein associated factor, RNA polymerase I subunit A)
- UBE2C (ubiquitin conjugating enzyme E2 C)
- UTP14A (UTP14A small subunit processome component)

Down-regulated or lower (52):
- APAF1 (apoptotic peptidase activating factor 1)
- TIMM17B (translocase of inner mitochondrial membrane 17B)
- ITCH (itchy E3 ubiquitin protein ligase)
- ENOPH1 (enolase-phosphatase 1)
- ZSCAN2 (zinc finger and SCAN domain containing 2)
- MELK (maternal embryonic leucine zipper kinase)
- SOX11 (SRY-box transcription factor 11)
- IPO9 (importin 9)
- TNFRSF21 (TNF receptor superfamily member 21)
- NRIP3 (nuclear receptor interacting protein 3)
- TOR1AIP1 (torsin 1A interacting protein 1)
- REEP4 (receptor accessory protein 4)
- BTD (biotinidase)
- PSME2 (proteasome activator subunit 2)
- ADAMTS2 (ADAM metallopeptidase with thrombospondin type 1 motif 2)
- ETF1 (eukaryotic translation termination factor 1)
- HLA-DRB6 (major histocompatibility complex, class II, DR beta 6 (pseudogene))
- PPP1R7 (protein phosphatase 1 regulatory subunit 7)
- MTCL1 (microtubule crosslinking factor 1)
- AKR1C3 (aldo-keto reductase family 1 member C3)
- RREB1 (ras responsive element binding protein 1)
- NPEPL1 (aminopeptidase like 1)
- CPOX (coproporphyrinogen oxidase)
- CILP (cartilage intermediate layer protein)
- FRMPD4 (FERM and PDZ domain containing 4)
- ATP5MJ (ATP synthase membrane subunit j)
- ICAM3 (intercellular adhesion molecule 3)
- METRN (meteorin, glial cell differentiation regulator)
- JAK1 (Janus kinase 1)
- MCOLN1 (mucolipin TRP cation channel 1)
- AOAH (acyloxyacyl hydrolase)
- OXCT1 (3-oxoacid CoA-transferase 1)
- HROB (homologous recombination factor with OB-fold)
- IL12A (interleukin 12A)
- PFKL (phosphofructokinase, liver type)
- ITGB4 (integrin subunit beta 4)
- BRD3OS (BRD3 opposite strand)
- EGFR (epidermal growth factor receptor)
- CLCNKB (chloride voltage-gated channel Kb)
- DLG1 (discs large MAGUK scaffold protein 1)
- DFFB (DNA fragmentation factor subunit beta)
- MARS1 (methionyl-tRNA synthetase 1)
- FLJ42627 (uncharacterized LOC645644)
- RPA1 (replication protein A1)
- DAXX (death domain associated protein)
- COPB2 (coat protein complex I subunit beta 2)
- FBN1 (fibrillin 1)
- EED (embryonic ectoderm development)
- TEAD3 (TEA domain transcription factor 3)
- FHL2 (four and a half LIM domains 2)
- KLHL21 (kelch like family member 21)
- NOX1 (NADPH oxidase 1)
